Gene list: Genes Down-Regulated In Expression In PC12 Cells With AR10Q Upon Ligand Stimulation GSE50383
Species: Mus musculus
Database: Enrichr library HDSigDB Mouse 2021
Study: GSE50383
Set type: gene signatures collected for Huntington's disease research
Resource: https://www.hdinhd.org/

Genes (42):
Adora2a, Ano6, Atp2b4, Bahd1, Bok, Cadm1, Cadps, Cbln1, Cdon, Celf3, Clcn5, Clmn, Cxcl14, Dclk1, Ddc, Dglucy, Fam171a1, Frrs1, Hand2, Hey1, Id2, Irf2bp2, Kcnn3, Kctd6, Klf10,
Lix1, Lmo1, Meis1, Mest, Mir218-2, Mir501, Nrp1, Pde10a, Ppp1r3f, Rtn1, Sack1d, Sdk2, Sesn3, Sez6l, Slc7a14, Srgap3, Tor4a
